Gene set: BRD-K09991945_GSK-3-inhibitor-II_HEPG2_24_h_10_um
Species: Homo sapiens
Database: Harmonizome dataset LINCS L1000 CMAP Signatures of Differentially Expressed Genes for Small Molecules
Set type: small molecule perturbation
Association: gene-small molecule associations by differential expression of gene following small molecule perturbation
Measurement: gene expression by L1000 assay

Increased expression (34):
- ACBD3 (acyl-CoA binding domain containing 3)
- GATM (glycine amidinotransferase)
- FHL1 (four and a half LIM domains 1)
- AGT (angiotensinogen)
- EPB41L3 (erythrocyte membrane protein band 4.1 like 3)
- ZFP36L2 (ZFP36 like 2 zinc finger CCCH-type)
- TBX3 (T-box transcription factor 3)
- PPARG (peroxisome proliferator activated receptor gamma)
- BMP2 (bone morphogenetic protein 2)
- MGP (matrix Gla protein)
- NEBL (nebulette)
- KANK1 (KN motif and ankyrin repeat domains 1)
- CYBA (cytochrome b-245 alpha chain)
- PLAC8 (placenta associated 8)
- 1060P11.3
- HOPX (HOP homeobox)
- CPNE3 (copine 3)
- ELP1 (elongator acetyltransferase complex subunit 1)
- LTF (lactotransferrin)
- CLIC3 (CLIC family member 3)
- ZNF91 (zinc finger protein 91)
- GALNT3 (polypeptide N-acetylgalactosaminyltransferase 3)
- STOM (stomatin)
- ZNF586 (zinc finger protein 586)
- CRYAB (crystallin alpha B)
- FOXC1 (forkhead box C1)
- CXCL1 (C-X-C motif chemokine ligand 1)
- SPP1 (secreted phosphoprotein 1)
- TFF1 (trefoil factor 1)
- MAP7 (microtubule associated protein 7)
- KAZN (kazrin, periplakin interacting protein)
- TAP1 (transporter 1, ATP binding cassette subfamily B member)
- ADIRF (adipogenesis regulatory factor)
- CLU (clusterin)

Decreased expression (50):
ALCAM ATP1A1 BCHE BIRC3 CD44 CDK4 CLDN8 CTSH DDX3Y DHCR24 DIPK1A DPT FGG H2BC4 HLA-DQA1 HLA-DQB1 HPGD IER5 IGFBP1 IGHD IGHM IGKC IGKV1-5 IGKV4-1 IGL
IGLJ3 IGLL3P IGLV2-23 JCHAIN KRT19 LBP LSM5 LY6H MARCKS MICAL2 MS4A12 NSG1 ORC1 PLAU POSTN POU2AF1 PPOX RBP1 SOX11 TFPI2 THBS1 TMEM45A TUBA1A UGT2B17 VCAN
